# CPC017 A549 6H-er 27319 maleate-10.0

Organism: Homo sapiens
Source: Enrichr library LINCS L1000 Chem Pert
Set type: genes differentially expressed after treatment with a drug or compound
Resource: https://clue.io/

Up-regulated or higher (119):
ADCY9, ADGRG1, ADRA1A, AHCYL2, AKAP13, ALDH1A3, ALDH2, ANGEL2, ARL4C, ATP2A3, ATP6V0A1, B9D2, BCKDHB, BEX4, BTD, CAST, CCDC91, CCNA2, CD52, CDC14A, CNOT8, COL4A3, COLGALT2, CPSF7, CTSS,
CTSZ, DICER1, DNAJC6, DOCK6, DPT, DRD1, DYNC1LI2, ECPAS, EID1, EPHX2, FBXO24, FKBP1A, GABBR2, GCLC, GYG1, HNRNPA3, HSPG2, HTR5A, HUS1, IDH3B, IER3, IFI44L, IFT81, IGF2R, IGFALS,
IGHM, IGSF3, IL16, IL22RA1, INF2, ING1, ITGA10, ITGA2B, ITIH4, ITPR1, JUN, KCNH6, KDELR2, KIAA0319L, KLHL20, KRT31, LGALS4, LHCGR, LIG3, LILRB3, LONP2, LUM, MRM1, MSX1, MTMR7,
NEU2, NKAPD1, NOS2, NOTCH2, NPEPL1, NPTN, NR0B1, NR4A3, NRF1, NRP1, NRXN2, P2RY2, PHC1, PKLR, PPFIBP2, PPIA, PPID, PRAMEF11, PRDM5, PRPF18, PTGDR, PTMA, PTPN22, PYCR3, RADX,
REEP4, RPA1, SOS2, ST8SIA3, TALDO1, TANC2, TBC1D1, TCF12, TGM2, TIMP3, TM9SF1, ULK2, VAMP1, WFDC8, XK, YIPF1, ZBTB24, ZKSCAN4, ZNF821

Down-regulated or lower (166):
HSF1, GUCA1A, FBXO38, ARTN, TMEM97, HDGFL3, MYRF, DAGLA, CERS6, PPAT, ERVMER34-1, LPGAT1, ADK, AIDA, CENPC, C3, FDFT1, SQOR, HLA-B, SH3BP5, DNAAF2, FLOT1, CTF1, CASP10, WASHC5,
FUT3, DMP1, CEP131, PTK2B, ANO2, CCN2, ANKRD10, ABCD2, CSTF1, CREBBP, AMDHD2, ARID3B, EGFR, JADE2, USP14, DLEC1, CARMIL1, ICAM3, HAND2, CHIC2, CCDC85C, PTPRK, ANKRD36BP2, NUS1P3, GJB1,
APLP2, CACNB1, KIF14, CCR9, BLVRB, ADAM22, CBL, AURKA, TMCO1, NNT, RALA, CASP3, MNAT1, EDEM2, BNIP3L, BHLHE40, PLEKHH3, AUH, HEMK1, CHD3, MAPKAPK2, GALNT2, DKK3, MELK, B3GALT1,
RAB3GAP1, DLAT, SGCB, TRMT5, CES2, ARHGAP35, AMACR, CASKIN2, CBFB, EPO, FPGS, FUBP1, DPP6, HLA-DPA1, BIN3-IT1, AP3S2, HIKESHI, PIK3R4, LIPA, ERAP1, FBXO11, BCR, COPZ2, ANGPTL2, SLC19A4P,
HSPH1, JMJD6, FPR3, COL9A2, EIF4A1, SMNDC1, BNC2, PSMC6, ALDH3A2, HEG1, FOXC2, CACNB3, ATP6V1E1, KXD1, COL8A1, ABCA1, ADH5, FBXL6, TSKU, ANO1, AKAP13, RAC2, AGK, DOCK6, STAT5B,
ARID5B, COL6A1, ADH7, HFE, CBX3, EED, DIP2C, MYLK, ZNF586, CLEC16A, ARSD, GTF2E2, AQP1, EDNRB, LSM14A, DPYSL3, CCND3, SLC25A14, CTRL, DNAH17, NOSIP, ARHGAP25, BSPRY, IKBKE, HCG4B,
CALM1, CENPI, DAP, PRDX6, FOXG1, CORO1A, RECK, APOM, CNP, BMP15, RFC2, FMO2, EML3, GHITM, GAD2, PSMD2
